# CPC004 HA1E 6H-trimipramine maleate salt-10.0

Organism: Homo sapiens
Source: Enrichr library LINCS L1000 Chem Pert
Set type: genes differentially expressed after treatment with a drug or compound
Resource: https://clue.io/

Up-regulated or higher (46):
NOTCH1, TBC1D31, IGFBP1, ACO2, APLNR, CCNA2, NAXD, ZNF79, HBB, CRB1, CALM1, ANK2, B3GALT1, ZSCAN12, ALDH4A1, CASKIN2, B9D2, CRISP3, ECD, ARL2BP, ZNF839, BABAM2, CSNK1A1, ZNHIT3, ZNF783,
SMG7-AS1, DDX27, CBFA2T2, GP9, ARHGAP33, DCAF13, AMZ2, ZNHIT6, SLC35A1, AKAP13, ESRP2, FAM163A, ADCY2, CA12, CACYBP, TMEM259, BATF, GABBR2, DSG2, ZNHIT2, ADD3

Down-regulated or lower (74):
- ATXN10 (ataxin 10)
- REEP4 (receptor accessory protein 4)
- CNPY2 (canopy FGF signaling regulator 2)
- EZH2 (enhancer of zeste 2 polycomb repressive complex 2 subunit)
- ARL4C (ARF like GTPase 4C)
- ABCB6 (ATP binding cassette subfamily B member 6 (LAN blood group))
- HLA-DRA (major histocompatibility complex, class II, DR alpha)
- KLF9 (KLF transcription factor 9)
- TAFAZZIN (tafazzin, phospholipid-lysophospholipid transacylase)
- CDC40 (cell division cycle 40)
- SLC19A4P (solute carrier family 19 member 4, pseudogene)
- SOX11 (SRY-box transcription factor 11)
- CACNA1I (calcium voltage-gated channel subunit alpha1 I)
- CHMP1B (charged multivesicular body protein 1B)
- HNRNPH2 (heterogeneous nuclear ribonucleoprotein H2)
- CDC14B (cell division cycle 14B)
- CXCR5 (C-X-C motif chemokine receptor 5)
- ATXN2L (ataxin 2 like)
- WASHC3 (WASH complex subunit 3)
- NUDT21 (nudix hydrolase 21)
- MLN (motilin)
- SYK (spleen associated tyrosine kinase)
- AGER (advanced glycosylation end-product specific receptor)
- TSKU (tsukushi, small leucine rich proteoglycan)
- BDH2 (3-hydroxybutyrate dehydrogenase 2)
- RGS2 (regulator of G protein signaling 2)
- INF2 (inverted formin 2)
- CLN8 (CLN8 transmembrane ER and ERGIC protein)
- TOX4 (TOX high mobility group box family member 4)
- RREB1 (ras responsive element binding protein 1)
- XBP1 (X-box binding protein 1)
- CALM1 (calmodulin 1)
- TCP11L1 (t-complex 11 like 1)
- PCLAF (PCNA clamp associated factor)
- ARID5B (AT-rich interaction domain 5B)
- CAPRIN1 (cell cycle associated protein 1)
- BCR (BCR activator of RhoGEF and GTPase)
- PPIL2 (peptidylprolyl isomerase like 2)
- BLK (BLK proto-oncogene, Src family tyrosine kinase)
- ANKRA2 (ankyrin repeat family A member 2)
- TMEM230 (transmembrane protein 230)
- MLEC (malectin)
- NOP14-AS1 (NOP14 antisense RNA 1)
- TCF3 (transcription factor 3)
- ITSN1 (intersectin 1)
- PKLR (pyruvate kinase L/R)
- ING1 (inhibitor of growth family member 1)
- CREB3L1 (cAMP responsive element binding protein 3 like 1)
- APMAP (adipocyte plasma membrane associated protein)
- AKR1C3 (aldo-keto reductase family 1 member C3)
- NR0B2 (nuclear receptor subfamily 0 group B member 2)
- CD80 (CD80 molecule)
- RB1 (RB transcriptional corepressor 1)
- HKDC1 (hexokinase domain containing 1)
- RPA1 (replication protein A1)
- ATG9A (autophagy related 9A)
- RBPMS (RNA binding protein, mRNA processing factor)
- PPP1R14B (protein phosphatase 1 regulatory inhibitor subunit 14B)
- ATP5F1D (ATP synthase F1 subunit delta)
- PTPN1 (protein tyrosine phosphatase non-receptor type 1)
- AKR1B1 (aldo-keto reductase family 1 member B)
- TBC1D1 (TBC1 domain family member 1)
- OR10J1 (olfactory receptor family 10 subfamily J member 1)
- CCHCR1 (coiled-coil alpha-helical rod protein 1)
- SH3BP5 (SH3 domain binding protein 5)
- ENPP1 (ectonucleotide pyrophosphatase/phosphodiesterase 1)
- ASIC2 (acid sensing ion channel subunit 2)
- FAM153A (family with sequence similarity 153 member A)
- ABCF2 (ATP binding cassette subfamily F member 2)
- NPEPL1 (aminopeptidase like 1)
- NFKBIB (NFKB inhibitor beta)
- NALF2 (NALCN channel auxiliary factor 2)
- HTR5A (5-hydroxytryptamine receptor 5A)
- AAGAB (alpha and gamma adaptin binding protein)
